Gene set: Trametinib (DMSO_A-427
Species: Homo sapiens
Database: Harmonizome dataset Tahoe Therapeutics Tahoe 100M Perturbation Atlas
Description: Trametinib (DMSO perturbation in A-427 cell line (Tahoe Therapeutics)
Set type: drug perturbation
Association: gene-drug perturbation associations by differential expression of gene following drug perturbation
Measurement: gene expression by RNA-seq

Increased expression (100):
TENM3, ERBB4, CRISPLD1, SCD, ANXA1, ALDH1A1, HSP90AB1, CPOX, SYT1, NLGN1, MGAT4C, EEF2, EPHA5, EPHA6, DST, CALR, PDGFC, CNRIP1, ERC1, MDM2, P4HA1, HNRNPA2B1, ROBO2, CXADR, NRXN3,
AHNAK, MED13L, HSPB1, PDE4D, PABPC1, FSTL5, HSP90B1, MYL6, CCSER1, HNRNPA1, SPTBN1, PCBP2, ANKS1B, CDK6, EGLN1, CANX, AXIN2, EEF1A1, ZNF292, TPI1, ZBTB20, RPS12, LPP, CTNNA1, NEBL,
PDK4, PTMA, LRRTM4, RPS8, EIF4A2, EXOC6B, HERC4, ATP5F1B, MYCBP2, PRKCI, ROBO1, RPS3, GASK1B, HDAC9, HNRNPH1, ARID1B, PRR16, IMMP2L, DSPP, LRBA, HUWE1, SNCA, RNF213, ARRDC3, CDK19,
OXR1, TBC1D5, CLDND1, MPG, TAF15, DSG2, SACS, FXR1, ADAR, ELF2, ARL15, MAP4, TMEM106B, FER, GAPDH, BABAM2, RPL7, NFE2L1, PCLO, THSD7A, RPS29, VTI1A, ENO1, SMYD3, KDM3A

Decreased expression (100):
DCBLD2 PCDH7 AREG BIRC3 VIM SMURF2 TMSB10 TMEM41B SERPINB2 STARD4 EGR1 RAB7A NHSL1 HMGA2 CCN2 YAP1 MMP12 ASPH CUBN MYL12B SLC38A2 MARCHF4 ANKRD28 SLC38A1 EDARADD
JMJD1C SPRED2 BCHE PHLDA1 ITGB1 ZNF804A CDK17 MTAP CCND1 MYL12A PITPNC1 SMC4 NFAT5 TFPI LOC102724023 CELF2 IPO7 ERRFI1 NAV3 SRGAP1 RERE ANKRD12 ETV5 CCNL1 CMSS1
DDX5 PFN1 TM4SF1 MKI67 CCT4 RAPGEF6 EDN1 SEMA3A UAP1 DHX36 ADIPOR2 ANKRD17 TUBA1B OSBPL8 CRIM1 ITGA2 USP34 SETX ARL5B SLC7A11 DUSP6 TMEM131 YBX3 VMP1 POLR2A
NCAPD2 RASAL2 HMGA1 NCEH1 RRM2 NOP58 LMO7 XRCC5 WDR43 PRIM2 NIPBL MAP3K14 EML4 BIRC6 RBM25 ADGRG6 ZSWIM6 LRPPRC ATP11A ZNF638 ARIH1 KRR1 EHBP1 KIF18B ARPC2
